Organism: Homo sapiens
Source: Harmonizome dataset Carcinogenome Chemical Perturbation Carcinogenicity Signatures
Set type: small molecule perturbation
Association: gene-small molecule perturbation associations by differential expression of gene following small molecule perturbation
Measurement: gene expression by L1000 assay

Increased expression (1000):
PPP1R13B, NFKBIE, RAP1GAP, TCEA2, TIMP2, ARID5B, RAB21, MEF2C, SCN2A, STIMATE, PRKCQ, TERT, PIK3CA, OR10J1, TIMM22, GPRC5D, CPSF4, LEFTY1, GRM5, TBPL1, DNMT3A, PTK2B, EGF, FGFR4, VAV3,
BTK, SIX6, EMX1, LINC02854, ERBB4, GHR, SPAG4, FRMPD4, WRNIP1, KCNA1, TRAPPC6A, BZW2, FSHR, TAF1C, CIAO3, PMFBP1, TMEM8B, RFX3, SLC6A12, GRIN2B, TREML2, ZNF550, TAS2R3, PRKCE, GABRA4,
EPHB1, LRIG2, ZNF154, MYBPH, WDR7, SCN3B, CDK3, BUB1B, MMRN2, TRIM13, DGKI, FUT1, LRRK1, OPRK1, SCN3A, C5, CRYGA, SHC3, BPHL, THRB, CA4, SCAI, ARHGEF26, TEX15, RBPJL,
GABBR2, ARL4C, ZBTB39, NTNG2, GHRH, HTR3B, IFNAR1, GRIN2A, KMT2D, PLPPR4, TMLHE, DIPK2B, GEMIN8, KCNE2, RUNX1T1, FEZF2, NPY4R2, BSN, CDH9, ST7L, SMNDC1, GPR63, SLITRK3, MOCS1, TMEM143,
FOXH1, LIN28A, ANGPTL2, DFFA, GPR32, CSH2, TAC3, SORCS3, KHDRBS2, SCN8A, RASA4B, CSHL1, SALL2, CLEC5A, PCDHB1, CNKSR2, MYL9, KIAA1549L, TAS2R4, DOK5, SLC8A2, SOX2, GABRA3, LYN, FAABTP,
FZD4, ENTREP2, SSBP3, ZNF235, CA7, GPR50, AANAT, SPRED2, VIPR1, PPM1E, UVRAG, KCNIP1, SSTR1, FRMD1, TULP2, OR1D2, JAK2, A4GNT, TSNAXIP1, EMILIN2, NGRN, GHSR, GUCY2F, LOC102725023, RASL10A,
STON1, MYO3A, JCAD, ADCYAP1R1, SYN3, MAMLD1, KCNN3, CHRM5, ITIH4, ACVRL1, ZIC3, HCRTR1, RAPGEF1, DNAI4, PDE12, RIMS1, MYO16, IMPG2, SCARF1, GHRHR, GJA9, ZNF749, DLGAP2, FCGR2B, UPK2,
PKIA, CEACAM4, CAPN11, ARHGEF38, NRXN3, GRIA1, TTLL1, ZNF221, ACVR2B, RSPH6A, CD200, CAMKV, E2F2, AJAP1, ZNF345, MS4A2, ZNF343, ADAM11, EFR3B, CNTNAP3B, OR2S2, OR2C1, TMEM268, CABP1, CDH20,
KIF26B, FLT4, ETV3, RIC3, IFT54, KATNIP, ATP1B4, TACR3, KCNA10, DGKB, CETN1, ZBTB3, ARMCX5-GPRASP2, TRPC6, NANOS1, APOL5, IFNW1, ARMCX4, SLC9A3, ISYNA1, GNG13, TFDP3, ACSM3, H2BC3, PKDREJ,
PARP11, LYZL6, DUSP21, GPR176, PACS1, CDH12, CLDN8, UNC13A, EMC10, ATRNL1, PRSS16, INPP4A, VN1R1, GRM7, USP27X, NEUROG2, CACNG3, ETS1, PRDM5, FARP2, GRIA4, CYP26A1, SCAMP5, DGKG, BMP4,
MIMS2, ZNF549, ESM1, TRHDE, GNRHR, BCL11A, PCDHA2, NEB, DAO, THSD4, KALRN, RIGI, PLA2G2E, FAM234B, DOC2A, G6PC2, NMBR, ADAM20, TAB1, OMP, GH2, PCDHA6, ANO2, ZNF682, USP29,
CDKL1, POLI, GPR85, IGFBP5, IKZF1, CAPN9, PLA2G2F, PRAMEF13, GTPBP10, TRIM49D2, PTGIR, OR12D3, OR11A1, MRLN, KIAA0408, ARHGEF15, WASHC5, TAAR5, CCR3, FGF22, TCEANC2, GABRB2, NOL10, COL19A1, PYHIN1,
RPGRIP1, NPBWR2, MGAM2, CTSD, PPOX, TAS2R13, SLC28A3, PPP2R5E, MC4R, NOTCH4, KCNQ3, BNC2, EMP2, APOE, SPAM1, AKAP5, CRYBA4, SNN, ZNF415, VPS50, PDHA2, MYOZ2, KLRG1, HTR1B, CHRND,
ADCY10, BTBD8, NOPCHAP1, ABCA1, KCNB1, FLRT1, TRHR, MAGIX, RAI14, SLC9A2, MAGI2, OR2W1, KCNH1, IGFBP3, H2BC17, PRH1-TAS2R14, HOXD12, SLC5A2, KIAA0319, KRTAP2-3, POU6F2, LATS1, PPP2R2B, MCHR1, RADX,
MC3R, GDF3, IFIH1, PLEKHA8, LOC124906280, CMA1, HTR1E, F2RL2, SULF1, PARM1, OR1E1, SLC22A2, CEP162, CA5B, SLC2A4, TEK, ZFPM2, PRSS50, MUC1, TSHB, FSCN2, NEUROD4, RALA, PCDHGA11, CRIPTO3,
POU1F1, OR1G1, ZNF331, MLLT3, WNT3, NPAP1, RALYL, PTPRK, APOL3, CYLC2, ZNF287, TLN2, PHACTR1, FYN, GNAT2, GNAT1, BEND5, TBX6, PPIAL4H, WNT6, RASA3, NEU3, NXPH4, BTNL2, GUCY1A2,
NYX, CD200R1, TREH, PPEF1, BTG4, COLEC10, KCNA3, ZNG1A, SRY, GRIK4, RLN2, NOX3, SLC34A1, HCN4, PLAAT2, CIITA, PPIL6, CYSLTR1, IAPP, LOC102724652, MC5R, NXF3, INHBC, CLDN14, DNAH2,
OCM2, THNSL1, UCP1, CADM1, SPATA7, FGF23, ODAD2, GGTLC1, OR7E24, ARHGEF9, SYN1, HBZ, CALCR, CHD6, FAM174B, CCNJL, SCG3, TNFRSF11A, TBCEL, AMT, EEF1AKMT3, SIGLEC6, LRRN2, CRLF2, TRIM49B,
GRTP1, EPB41L5, THPO, CASR, NHLRC1, DIPK1A, ACKR3, HIF3A, MAGEC3, RIT2, VTCN1, MRPS18C, FBXO41, SOX14, LRRTM2, PSME3IP1, ZKSCAN3, IQSEC2, GFRA4, SLC6A5, OLFML1, MAPK12, PHF24, PCDHB8, POU2F1,
TBC1D30, ADAM23, INSRR, MMP27, GRPR, PHAF1, OVOL1, BMP15, CFAP68, HTRA1, SLC27A6, LRTM1, GPATCH2L, KCNJ4, OR2H1, CAMK1G, PODNL1, KCNK12, HESX1, FCRLB, IPO8, IFNB1, MTMR10, TEX28, PSG11,
LRIT1, HABP2, SOX18, OR2B2, RFPL3, TRPV5, RRAGB, TMEM223, CIBAR1, PGLYRP4, BLK, PRDM9, VWA7, SIDT1, FRMPD1, S1PR1, MYO15A, NIPSNAP3B, FAT1, RAPGEF3, JPH3, ADTRP, GRID2, CD207, KCND1,
LGMN, RAG2, TEX13A, RHEX, GRK4, MSR1, STX4, FSHB, NPVF, KIT, EFNA2, ZNF440, TCP10L, SAGE1, TEX12, OR10H3, RSPH14, ARPIN-AP3S2, GNGT2, GABRG2, ADRA1B, GGA2, IFNA5, FKRP, ARHGEF2,
HSD17B6, AP4E1, HTR2A, GJA5, FOXD3, TNP2, KIR3DL3, CHRNB4, IFNA2, DRP2, ZNF701, SLC66A3, EDN1, CBFA2T3, BMP3, GPLD1, RRH, TESK1, FRY, SLC4A3, TMOD2, TSPO2, PREX2, NR2E1, FRMD4A,
KERA, C5AR2, ZNF507, TAAR2, IFNA16, PTTG2, DNAJC28, TAS2R8, LGALS13, PKD2L2, CHST4, SSPN, PTPRB, AIPL1, CYSLTR2, P2RY4, NCAPD2, EFNB3, GRM6, ARHGAP24, MTMR7, ADAM18, HSFX2, TRPC7, GTF2IRD2B,
KLHL1, NRDE2, KRT32, GAD2, IKZF3, RCVRN, GH1, TRIM10, CRHR2, KCNJ1, PEX5L, LNPEP, CACNB1, QPCTL, GPR75, CADM3, RNF17, KRT35, NTF3, PITPNM3, AMELX, SPACA1, IFNA10, POLR3B, ELMO1,
PLSCR2, RFPL1, SHOX, SLC22A13, SCRT1, PDE6H, ZNF280B, ZFP2, OR2J3, FMO1, S1PR5, KLHL18, PTPRN, PDE6A, OVGP1, ITIH1, OR3A1, ADAM22, RIPPLY3, PAX4, ZNF74, STARD5, KCNIP2, PURG, PRDM16,
FAM135A, AMELY, IFNA1, BRAF, INSL5, CCDC177, ZNF778, P2RY6, TLL1, ZNF391, AIFM2, ASCL3, CCKBR, KRTAP5-3, KIR3DL1, IMPG1, ZNF780B, ADRB1, FRK, OR1A2, RERGL, MPC2, ZNF257, SNTG1, DNAH6,
GABRQ, KIF13A, FAM149A, OR2B6, PSG7, ZNF407, ZNF80, ICAM1, IDO1, CELSR1, TEX13B, PRAMEF10, KRTAP1-3, SHANK1, ASXL3, SLC2A11, CTXND1, TAS2R7, TRPC3, ARHGAP6, HSPB3, ORAI2, IRS4, ANKRD44, LY6H,
IQSEC3, DENND4A, MYBPC2, BRSK2, KCNC1, CCNK, CBX7, SOX21, JHY, VENTX, SENP7, ADAM30, RAB6B, TLX2, HAO1, MSH4, SUSD4, SLIT3, IL22, LRRC32, LZTR1, DMWD, NLGN1, GABRA1, FBXW10B,
ANP32D, ZIM2, TDRKH, PPP1R9A, TRIM46, NR2E3, GATA6, SPTLC3, ZNF81, LRRTM4, THBS2, SSTR2, ALDH5A1, NOX4, MARK1, TBR1, H2BC15, SYTL3, GOLGA6B, TRMT2B, TIGD6, CORT, B3GALT1, CASP10, VEGFA,
KCNB2, ZNF585B, ANKS1B, LOC107987479, ADAT1, BRINP1, SOX3, PTPRT, CALM3, H2BC21, MMP23B, OPRD1, NHERF2, SCN10A, ANKH, MYRIP, CACNG2, OPCML, PALM, GLRA3, KIF24, ICAM5, DBF4B, LHX3, ADAM21,
SCN11A, HLA-DOB, ADCY2, KCNJ9, SYP, BMP10, H2BC11, IFNA21, PRR36, MMAB, CDX4, ZPBP, DDN, LIPF, GRIA3, TEF, B3GALT2, PNLIPRP1, NTN1, STON1-GTF2A1L, CELA2B, ZNF500, CNNM2, KIR2DS2, APOA2,
DECR1, ZFP91, MAPK10, ITGB1BP2, UNC93A, POU4F3, AFF3, SLC30A4, MYCT1, GAN, KRT83, H4C7, PRAMEF26, RUSC2, TSPAN2, KCNH6, CDH10, APBB1IP, IL1RAPL2, CNTN5, PCDHGA9, TBX1, ST8SIA3, NR6A1, OTUD7B,
FOXB1, EPHA4, EMCN, ZNF155, OTOR, LOC102723996, ST3GAL2, ARL15, ATXN10, RGS16, ADH1A, IL5RA, GRK5, CACNB4, EVPL, GPC5, TSSK2, SIRT5, SLC22A8, GK2, HHLA1, STXBP5L, SLC39A2, FGF18, AGTR2,
TRMT9B, DFFB, CDY1, FZD1, ACKR5, TMC7, CRKL, ATP2B3, OR1A1, TPO, LUZP2, MYEF2, H2BC6, TSPAN7, SYNGR4, ARHGAP28, SP4, UTS2, MTNR1A, NHERF4, PRKCI, NRCAM, ADAMTS20, GRK3, TAS2R16,
CUBN, PRKN, ITGB7, TNN, NSUN7, KLHL3, CDK14, MMP2, FN3K, SPIN2A, CSRNP3, TAPT1, KLK15, AMOT, PAX1, FPGT-TNNI3K, HTR1D, AP3B2, MKRN3, PIGU, KLF8, CA10, CCDC121, CCDC71, AARSD1,
BRS3, SPDEF, PPEF2, PALMD, NOVA2, TAS2R1, OR1D4, PODXL, GCNT4, PCDHGA1, UBA5, BCAM, PDE6C, SPICE1, GAGE1, ZBTB33, FGD2, RFX4, BCO1, IFNA8, CEP41, UPB1, ATP6V1B1, HPSE2, MTRF1L,
USH2A, SLC4A8, KRTAP9-9, MMP1, GPR21, CD84, ELOA2, CNNM1, ZNF639, OR3A2, HOXC5, ZNF225, KDM4C, PCDH11X, SLITRK2, DHX57, SIGLEC9, DCAF4, CNTLN, XCR1, B3GALT5, CACNA1C, ANGPT2, COQ8B, CYLC1,
KIR2DS4, OVOL3, IL12RB1, TP73, ASPN, DSCAM, STMN3, RGL2, RAD21L1, ZBTB44, PRDM10, EGFL6, SYN2, SLC4A5, NEUROG3, ZNF214, AICDA, CRYBA1, LCOR, ST8SIA4, ZHX3, DTX3, MYOC, CHRNB3, SLC1A7,
SLC6A16, PROP1, ITFG1, STK10, PDYN, ASCL2, GRIK3, TRPC5, ABCF1, ARID3B, FGF14, MAGEA8, EFCC1, HPGDS, FGF8, RNF208, R3HDM1, OLFM1, CHRNA10, SOX17, PRODH, ATG10, SLC25A30, IFNA7, NALF1

Decreased expression (1000):
CRTAP, PCNA, BASP1, PSMG1, HDAC2, BAG3, UQCR10, CDC20, TIMM9, ABCF3, RNF167, CDK7, MSMO1, ADI1, TUBA4A, STMN1, NLRP2B, MRPS16, DCK, CD81, OAT, RPS6KA1, PSME1, GTF2A2, LRP10,
GALE, ARID4B, PPP2R3C, HSPA8, PSMB8, BCL7B, RNASE7, ASCC3, ANXA7, CTSL, POLE2, FABP5, RPN1, YTHDF2, PPIC, JPT1, STAMBP, LAGE3, ACOT9, MTHFD2, FDFT1, ARFIP2, MCUR1, SDHB, GLOD4,
FHL2, ATP6V0B, CLPX, PFN1, JTB, MNAT1, PCBD1, SACM1L, SH3D19, PSMD8, UBB, STUB1, CCT5, PUF60, RTRAF, CD151, COPB1, GOLT1B, EBNA1BP2, DYNLRB1, LYPLA1, TEX10, DYNLL1, GLB1, RUVBL1,
RBM42, POMP, HSD17B10, ANO10, AKR7A2, SAC3D1, TFB2M, RGS2, ADO, AKT1, BACE2, POLR1A, SCYL3, PPIE, EZH2, EMC6, PPP1CA, RPA3, CDK2AP1, RAB5IF, CH25H, SASH3, SEC61A1, VAPA, CD320,
FXR2, TLCD3A, AAR2, PRPS2, MT1X, COX5A, LGALS3BP, FSTL3, SACS, COX6B1, POLR2L, CNIH1, MICU2, SEC13, CCNB2, SNRPB, BLVRA, YME1L1, NPLOC4, RPL36, NEDD8, DRAP1, TMCO1, SPAG7, DHRS7,
SNX6, ZBTB35, SNUPN, TEFM, NME4, NPC2, TBP, INPP4B, SKP1, NCOA4, TSNAX, ELOVL1, NDUFB1, NIPSNAP1, SSNA1, PRDX1, PEF1, ATP5PF, MAGED1, FASTKD3, ATP5F1E, LDHD, CHPT1, TWF2, NHP2,
CDCA4, SLIRP, RPS27, TMSB4X, KIF14, IBTK, CTPS1, SNX24, AFG3L2, REEP5, RPS27L, SEMA4D, EAPP, CCT7, LRPAP1, RPS26, SAR1B, ALDH9A1, SLC25A46, CDC123, ADGRE5, RPL21, EMID1, TARS1, LAPTM4B,
ZNHIT3, PCDHB16, POLR2B, ILK, IDI1, GPS1, TXNDC9, PRMT5, MRPS2, YIF1A, SRP54, SDHC, CAP1, ST6GALNAC2, RAI1, ALG5, PRNP, ODAM, NCK2, CKS2, MIS12, KRT14, IARS2, FKBP3, TRIM28,
DMAC2L, TIPIN, GOLPH3, HSPB1, PDCD6, INPP1, CDPF1, PSMG2, HOXA5, TMEM165, RPL30, CAB39, NPR2, SHOC2, MRPL12, AMDHD2, UBE2C, CTDNEP1, TRAPPC3, MT2A, IMPA1, SRPRB, PSMB6, RPS15A, DEK,
RIN1, CCL21, RPN2, EIF4A3, UQCRFS1, RPS3A, CST3, FURIN, HAX1, LBR, TOP2B, TMEM222, RPL32, COPZ1, CBR3, WDR1, PGM1, DCXR, RPL23A, DIABLO, SNRPG, GRSF1, LOC128125822, TRAPPC4, CTR9,
GADD45G, RPL41, PAFAH1B3, CCT3, CMC2, MTMR6, BIRC5, MPV17L-BMERB1, KEAP1, RPS10, RPS18, UBL4A, RHOA, PPP1R8, PMPCA, CCNI, UBE3C, DUS1L, RPL36AL, ACSL1, TSG101, UBE2E1, RFK, ALDH18A1, EDF1,
RPS27A, MFAP1, CASP7, GNG10, SKIC8, YTHDF3, RPLP0, SNX17, TERF2IP, CCT4, B2M, GSTP1, SECISBP2L, RPS4X, SUV39H1, RBKS, FOXO4, GIPC1, ATP1B1, PSMC4, CYTL1, RPL19, CAPZB, GIN1, S100A11,
DNAJB1, SEC11A, FASTKD5, NECAB3, CBR1, TUBB6, ATP6V1G1, ECHS1, XPO6, EIF6, CENPA, OLA1, WDR83OS, ATMIN, VPS26A, UQCC1, PSMD3, LINC02762, ANXA2, COA3, RNPEP, IFITM2, SEC23A, UBA2, GFUS,
ITGAE, COXFA4, PTS, TMEM11, RPS23, PHB1, CHCHD2, NRBF2, SERPINB6, BZW1, PM20D1, CDK4, TCIM, NPY, TNFRSF12A, SEC61B, CENPX, SERPINH1, PRKAR1A, ACTG1, HINT1, EIF1B, POLR2F, VAT1, PLK1,
PRKAG1, SLC19A2, NUP85, SNAPC1, MKRN2, NPTN, IL13RA2, ZDHHC18, STOM, ADAM15, USF2, RDH11, OXLD1, HAT1, CBX3, RPL39, PSMB4, ORMDL2, CAPZA2, LRRC20, YWHAQ, TBCB, TSC22D4, GET3, INTS3,
H2AZ1, PCMT1, UQCRQ, MRPS33, ACTR10, S100A4, RPS13, POLR2H, SKIC2, MRPS30, TAX1BP3, TBCA, PLIN3, PPP2R2A, TRPC4AP, AP2M1, GTF2E2, OXSM, LAMP2, PANK2, C1QBP, TXNRD1, NACC2, POLR2G, DYNLT3,
RPL7, FKBP14, MDH1, RPL27, ADH5, KIF5B, PGRMC1, ATP5MC3, POLD4, MGST2, MED28, SORBS3, CSE1L, MRPS7, AVPI1, ANP32B, CNPY2, ADIPOR2, PRPF4, HSD17B7, ASAH1, POLR2I, DDIT4, ZMPSTE24, DCTN3,
PSMA4, RANGRF, NFKBIA, RPS29, VPS4B, ATP1B3, NR1D2, MYDGF, EIF3B, MRPL33, ETFB, TSPAN3, PIGH, RPS8, UQCRC1, CDKN3, UTP11, PTOV1, RPL9, PCBP4, FRG1, LANCL2, TSC22D1, CAPNS1, CEP76,
RPL7A, SERPINE2, NUP54, RPS25, CHEK2, BNIP3, MTERF3, ASPSCR1, GMPPA, CEP170, TM9SF1, FPGS, PMF1-BGLAP, LDHA, MTX1, TP53RK, TXLNA, CCL19, PTGES, HIGD1A, RPLP1, LAMTOR2, PXMP2, MZT2B, CLTC,
UBA3, COX7A2, DERL2, RPL11, KRT10, LAMTOR3, MRPL58, NIT2, TPT1, LRFN4, HOXA10, CHAF1B, ICAM3, RPL37, TM9SF3, LTF, SLC22A5, TUBB4B, S100A2, AURKA, GPX4, CEBPA, RPS4Y1, BUD23, SCAND1,
COX8A, MIA, TUBG1, TMEM87A, CPNE3, RNF220, ARL6IP5, PPA1, PKIG, PFDN1, EEF1A1, MPZL1, TMEM50A, RPP30, MYL12B, IP6K2, UBAP1, UBC, MRPL3, MEMO1, TMEM106B, UBE2D1, MT1H, FBXL5, NIPSNAP2,
UFM1, KIAA0232, CCT6A, TRMT5, DCTD, FSTL1, MCM3, DPM3, ADNP, PRPSAP1, PHGDH, ARPP19, B4GAT1, SLC31A1, CHORDC1, SIX1, DDB2, ZNF207, ARPC3, LYRM1, ALDH3A1, RTCB, CCND3, GOLGA7, SNX5,
SLC41A3, UROS, DLGAP5, SEMA3B, AIMP2, CKAP5, ATG9A, MYC, SLC25A11, PYCR1, TAC4, H3-3A, GNG5, SMPDL3A, SOX15, ATOX1, TMED3, SF3B3, TBC1D2, IST1, LMTK1, MORF4L1, ATP6V0E1, NDUFS5, CLTA,
GTF2H5, ATP5MC1, RNMT, SOAT1, GNPDA1, SNX11, BST2, ARPC5, PARP1, HAUS4, COQ2, KDM1A, SNRPB2, PARP4, P4HTM, GET1, PSMB7, RNPS1, DEPDC1, RABGEF1, MCRS1, URM1, PUM1, NSMF, CD58,
LANCL1, AP5S1, BLVRB, DCTN6, RPS17, TMEM267, ARPC4-TTLL3, PDCD10, SIRT7, PSMB3, SLC16A3, IARS1, BORCS6, PHC2, SPTSSA, PPIA, APOO, VBP1, LTN1, PSMD14, ATP5MJ, XPO1, COMMD1, CENPB, ATRAID,
ANAPC15, S100A13, ANAPC5, PEX12, CUEDC2, FAM111A, CNN2, SPCS1, FN3KRP, QDPR, SLC22A3, EPRS1, MRPL17, TRIAP1, CPVL, PRELID3B, RBBP4, RRAGA, UNC13D, BTBD3, MBIP, CREG1, TRAM1, PLPP2, BLCAP,
SH3BP1, PSMD10, RPL39L, ZNF410, MRPL23, NCOA6, NT5C, RPL27A, GGNBP2, TSEN34, MUL1, FLVCR2, GNAI2, KDELR2, POLR2K, IL18, JMJD6, GAA, RHOB, INTS14, TSKU, TM2D1, TMEM185B, CSK, APOBEC3C,
ARHGAP10, LACTB2, HDAC1, RPS2, MARCHF7, DENR, POLR3D, HMGCS1, ACY1, FUCA1, MICALL1, DHX15, EIF3I, TMX1, MEAF6, TRIP6, POLG2, BAG2, TOMM6, SRP9, F8A2, PSMB1, RAN, PDCD6IP, CIRBP,
ARPC5L, ZNF189, SARAF, STX10, PALS1, CAPN7, COX10, PEBP1, PLEC, VPS4A, CSTF3, NOP56, XPNPEP1, LRRC59, SOD1, EIF4E, SELENOF, LYSET, ERBIN, SIAH2, RPS7, LSM2, RNF114, ERH, TRIP12,
CBX1, SLC27A2, ZDHHC24, IDH3B, ARF1, PTER, GNB2, DDX5, ZBTB11, MAPK1IP1L, EIF4EBP3, GMFB, VKORC1, PLS1, RACGAP1, SEC16A, LCMT2, PRDX5, RCC1L, ELOC, SCCPDH, NAPSA, COASY, PHYH, PPA2,
NDUFS8, SGPL1, ACTR1A, EMC7, ENOPH1, ACTR6, ARF4, TACC3, COMMD3-BMI1, SRSF9, MAPK6, ERAL1, TOP2A, BATF, CNOT7, RBM23, EXO1, CARM1, ARL6IP4, TIMM8B, C1GALT1, SPG21, DHRS11, ATP6V1D, BIRC2,
PSMA3, LTBR, SUMF2, TRA2B, CTSH, GMDS, SMYD2, TSPAN14, MARCHF5, RARRES1, GTF2H2C, ETNK1, TENT5A, SLC39A1, PBK, PDLIM2, ATP5F1C, YARS1, PSPC1, LRBA, UBE2M, SLC50A1, LDLRAP1, SRSF2, P3H4,
LAMTOR5, ATP6V0E2, FNTA, AMZ2, VTA1, PES1, ATP5PB, TSPAN8, TWF1, ATP5IF1, MPDU1, TNIP1, GOLM1, CRYL1, CNOT9, DKK1, NDUFA8, KDM5D, OXSR1, FAM50A, UQCR11, RSAD1, RER1, PITPNM1, DDX46,
KPTN, ACSF2, GTF2IRD1, UBL5, ITCH, VRK1, RBM7, GSTO1, RWDD2B, NSDHL, PFKP, FIBP, DNAAF2, SLC20A1, MRPS15, CD99, LSM4, PRKCZ, SDF2, TALDO1, HNRNPF, GCH1, ACSL3, ZWILCH, RPS15,
STXBP3, TMEM147, RHEB, HEBP1, ESD, COLGALT1, ABCE1, AZIN2, BUD31, SLC35H1, P3H1, ZNF646, DTYMK, SSBP1, GADD45GIP1, RPL12, NT5DC2, CSTF1, ACTN1, CXCL13, MDFI, FOSL1, ARPC1A, HNRNPDL, CD59,
GCNT1, IFITM3, TPD52L2, CALCOCO2, CCNA2, RBM14-RBM4, HSPA4L, TNFRSF10B, CDC25B, CRLF1, NDUFB11, ABTB2, EGLN2, GPR137B, ENTREP3, GGH, SNRPE, WAPL, CHMP2B, THYN1, RAB13, SLC52A2, EXOSC8, RPL13A, ACKR1,
RPL34, STAP2, PYROXD1, TNFRSF1B, TMA7, CRIPT, PRPF39, NDUFB2, HTATIP2, PINK1, RBBP7, AURKB, GINS2, PSMA6, FBXO7, SAV1, KAT5, HMGN1, TIMM13, ANP32E, TIMP1, TSEN2, SIRPG, KCTD9, ATP5PD,
S100P, GRINA, TUBA1B, PCM1, PIK3R4, GCSH, TOM1L1, ISCA1, HADHB, ANXA3, SULT2B1, UCK2, AKAP10, CHIC2, PTGDS, S100A3, NCBP2, PDCD5, MUC7, SNRPD3, HNRNPR, RPL26L1, ADGRG2, FSCN1, HLA-DRB3,
DAZAP2, SLC39A4, TRIOBP, SLBP, NELFB, ZNF443, ZNF593, GRPEL1, ALDH1A3, TECR, PSMD12, CENPU, IDH3A, RNASEH2A, RETREG1, HSP90AA1, OGDHL, AIMP1, TMED2, SCML1, PIGP, ELAVL1, ALDH3B1, TMEM9B, UNC119,
CHMP6, PDGFC, KANSL1, PRDX4, DHCR7, NEK7, FXYD5, ZNF672, PUM2, NDUFA13, HNRNPH2, RABGGTA, SELENOW, RAB22A, DONSON, PITRM1, KRT17, RAB4A, CRISPLD2, SPTLC1, TMEM258, MAP7D1, HOXC6, RPL6, NENF

Gene list: CRCGN016_MCF10A.WT.HP_24H:D04
nTZDpa 50.0 um perturbation at 24 h in MCF10A.WT.HP (Carcinogenome)
